Organism: Homo sapiens
Source: Harmonizome dataset Tahoe Therapeutics Tahoe 100M Perturbation Atlas
Set type: drug perturbation
Association: gene-drug perturbation associations by differential expression of gene following drug perturbation
Measurement: gene expression by RNA-seq

Increased expression (100):
- NAMPT (nicotinamide phosphoribosyltransferase)
- GBE1 (1,4-alpha-glucan branching enzyme 1)
- CXCL8 (C-X-C motif chemokine ligand 8)
- PTGS2 (prostaglandin-endoperoxide synthase 2)
- FNDC3B (fibronectin type III domain containing 3B)
- SMAD3 (SMAD family member 3)
- GLIS3 (GLIS family zinc finger 3)
- TRIO (trio Rho guanine nucleotide exchange factor)
- AHR (aryl hydrocarbon receptor)
- ITGA1 (integrin subunit alpha 1)
- HIF1A (hypoxia inducible factor 1 subunit alpha)
- OSMR (oncostatin M receptor)
- PRELID2 (PRELI domain containing 2)
- PTK2 (protein tyrosine kinase 2)
- MCTP2 (multiple C2 and transmembrane domain containing 2)
- SMOX (spermine oxidase)
- FTH1 (ferritin heavy chain 1)
- CENPF (centromere protein F)
- FN1 (fibronectin 1)
- NDRG1 (N-myc downstream regulated 1)
- CLTC (clathrin heavy chain)
- LOC112694756 (uncharaterized LOC112694756)
- HUWE1 (HECT, UBA and WWE domain containing E3 ubiquitin protein ligase 1)
- SUCO (SUN domain containing ossification factor)
- FAM13A (family with sequence similarity 13 member A)
- FAT1 (FAT atypical cadherin 1)
- SHB (SH2 domain containing adaptor protein B)
- PRRC2C (proline rich coiled-coil 2C)
- EYA1 (EYA transcriptional coactivator and phosphatase 1)
- TBC1D22A (TBC1 domain family member 22A)
- ETV6 (ETS variant transcription factor 6)
- SEC23A (SEC23 homolog A, COPII component)
- TM9SF3 (transmembrane 9 superfamily member 3)
- HDLBP (high density lipoprotein binding protein)
- MBD5 (methyl-CpG binding domain protein 5)
- EPS8 (EGFR pathway substrate 8, signaling adaptor)
- ANO6 (anoctamin 6)
- WDR26 (WD repeat domain 26)
- TNIP1 (TNFAIP3 interacting protein 1)
- CD44 (CD44 molecule (IN blood group))
- CDH11 (cadherin 11)
- COG5 (component of oligomeric golgi complex 5)
- YEATS2 (YEATS domain containing 2)
- OGA (O-GlcNAcase)
- SPTBN1 (spectrin beta, non-erythrocytic 1)
- UBR5 (ubiquitin protein ligase E3 component n-recognin 5)
- IL6ST (interleukin 6 cytokine family signal transducer)
- PLOD2 (procollagen-lysine,2-oxoglutarate 5-dioxygenase 2)
- RBM39 (RNA binding motif protein 39)
- SMYD3 (SET and MYND domain containing 3)
- MKI67 (marker of proliferation Ki-67)
- NAV2 (neuron navigator 2)
- TPR (translocated promoter region, nuclear basket protein)
- MAP4K4 (mitogen-activated protein kinase kinase kinase kinase 4)
- CDC73 (cell division cycle 73)
- UBR4 (ubiquitin protein ligase E3 component n-recognin 4)
- RUNX2 (RUNX family transcription factor 2)
- MAP3K2 (mitogen-activated protein kinase kinase kinase 2)
- TMEM156 (transmembrane protein 156)
- MYH9 (myosin heavy chain 9)
- MACF1 (microtubule actin crosslinking factor 1)
- ZC3H11A (zinc finger CCCH-type containing 11A)
- GPCPD1 (glycerophosphocholine phosphodiesterase 1)
- DST (dystonin)
- NBAS (NBAS subunit of NRZ tethering complex)
- FRY (FRY microtubule binding protein)
- TLN1 (talin 1)
- LAMC1 (laminin subunit gamma 1)
- HS2ST1 (heparan sulfate 2-O-sulfotransferase 1)
- MNAT1 (MNAT1 component of CDK activating kinase)
- HSPA8 (heat shock protein family A (Hsp70) member 8)
- ITGB1 (integrin subunit beta 1)
- NPC1 (NPC intracellular cholesterol transporter 1)
- CDCP1 (CUB domain containing protein 1)
- SLTM (SAFB like transcription modulator)
- AFDN (afadin, adherens junction formation factor)
- TAS2R14 (taste 2 receptor member 14)
- ARID2 (AT-rich interaction domain 2)
- PELO (pelota mRNA surveillance and ribosome rescue factor)
- ASPM (assembly factor for spindle microtubules)
- HPCAL1 (hippocalcin like 1)
- IRAK3 (interleukin 1 receptor associated kinase 3)
- CTBP2 (C-terminal binding protein 2)
- ATXN1 (ataxin 1)
- SEC24C (SEC24 homolog C, COPII component)
- FOXO3 (forkhead box O3)
- TBC1D9B (TBC1 domain family member 9B)
- MAP3K9 (mitogen-activated protein kinase kinase kinase 9)
- BIRC3 (baculoviral IAP repeat containing 3)
- AVL9 (AVL9 cell migration associated)
- CD109 (CD109 molecule)
- CTNND1 (catenin delta 1)
- HSP90AB1 (heat shock protein 90 alpha family class B member 1)
- DOCK5 (dedicator of cytokinesis 5)
- IDS (iduronate 2-sulfatase)
- FHIP1A (FHF complex subunit HOOK interacting protein 1A)
- FLNA (filamin A)
- NFKB1 (nuclear factor kappa B subunit 1)
- WDR45B (WD repeat domain 45B)
- ACTN4 (actinin alpha 4)

Decreased expression (100):
- GAPDH (glyceraldehyde-3-phosphate dehydrogenase)
- PTMA (prothymosin alpha)
- CYP1B1 (cytochrome P450 family 1 subfamily B member 1)
- MT2A (metallothionein 2A)
- TMSB10 (thymosin beta 10)
- FTL (ferritin light chain)
- NRG1 (neuregulin 1)
- B2M (beta-2-microglobulin)
- VIM (vimentin)
- HLA-B (major histocompatibility complex, class I, B)
- HSP90B1 (heat shock protein 90 beta family member 1)
- RPL37A (ribosomal protein L37a)
- RPL35A (ribosomal protein L35a)
- ZFP36L1 (ZFP36 like 1 zinc finger CCCH-type)
- INTS6 (integrator complex subunit 6)
- RPS6 (ribosomal protein S6)
- TPT1 (tumor protein, translationally-controlled 1)
- LOC102724023 (glutamine amidotransferase class 1 domain containing 3B)
- VCL (vinculin)
- RPL31 (ribosomal protein L31)
- TXNIP (thioredoxin interacting protein)
- RPL9 (ribosomal protein L9)
- AKAP12 (A-kinase anchoring protein 12)
- RPS19 (ribosomal protein S19)
- HSP90AA1 (heat shock protein 90 alpha family class A member 1)
- ASPH (aspartate beta-hydroxylase)
- SOX4 (SRY-box transcription factor 4)
- RPS12 (ribosomal protein S12)
- RPS8 (ribosomal protein S8)
- RPL12 (ribosomal protein L12)
- RPL19 (ribosomal protein L19)
- RPS29 (ribosomal protein S29)
- S100A10 (S100 calcium binding protein A10)
- P4HB (prolyl 4-hydroxylase subunit beta)
- RPL23 (ribosomal protein L23)
- ENO2 (enolase 2)
- GNAS (GNAS complex locus)
- SQSTM1 (sequestosome 1)
- RPS27A (ribosomal protein S27a)
- IFI6 (interferon alpha inducible protein 6)
- RPS27 (ribosomal protein S27)
- IFI27 (interferon alpha inducible protein 27)
- IGFBP3 (insulin like growth factor binding protein 3)
- TFPI2 (tissue factor pathway inhibitor 2)
- S100A6 (S100 calcium binding protein A6)
- MAP1B (microtubule associated protein 1B)
- ACTG1 (actin gamma 1)
- HNRNPA2B1 (heterogeneous nuclear ribonucleoprotein A2/B1)
- ZSWIM6 (zinc finger SWIM-type containing 6)
- SCD (stearoyl-CoA desaturase)
- RASAL2 (RAS protein activator like 2)
- EIF5B (eukaryotic translation initiation factor 5B)
- EIF1 (eukaryotic translation initiation factor 1)
- SLC5A3 (solute carrier family 5 member 3)
- HLA-A (major histocompatibility complex, class I, A)
- RPL26 (ribosomal protein L26)
- RPL11 (ribosomal protein L11)
- RPS16 (ribosomal protein S16)
- SPDYA (speedy/RINGO cell cycle regulator family member A)
- TPI1 (triosephosphate isomerase 1)
- BPTF (bromodomain PHD finger transcription factor)
- TIMP1 (TIMP metallopeptidase inhibitor 1)
- UBAP2 (ubiquitin associated protein 2)
- STC2 (stanniocalcin 2)
- RPS3 (ribosomal protein S3)
- S100A9 (S100 calcium binding protein A9)
- EGR1 (early growth response 1)
- ARIH1 (ariadne RBR E3 ubiquitin protein ligase 1)
- ATP1B1 (ATPase Na+/K+ transporting subunit beta 1)
- RPL34 (ribosomal protein L34)
- RPL8 (ribosomal protein L8)
- RACK1 (receptor for activated C kinase 1)
- LY6E (lymphocyte antigen 6 family member E)
- ARID4B (AT-rich interaction domain 4B)
- MRPS6 (mitochondrial ribosomal protein S6)
- RPLP2 (ribosomal protein lateral stalk subunit P2)
- RABGEF1 (RAB guanine nucleotide exchange factor 1)
- CST3 (cystatin C)
- CALM1 (calmodulin 1)
- TOMM20 (translocase of outer mitochondrial membrane 20)
- AEBP2 (AE binding protein 2)
- PALLD (palladin, cytoskeletal associated protein)
- HMGA2 (high mobility group AT-hook 2)
- PLIN2 (perilipin 2)
- RPS24 (ribosomal protein S24)
- NUCKS1 (nuclear casein kinase and cyclin dependent kinase substrate 1)
- IFITM3 (interferon induced transmembrane protein 3)
- RTN3 (reticulon 3)
- RPLP1 (ribosomal protein lateral stalk subunit P1)
- PLCB1 (phospholipase C beta 1)
- JUN (Jun proto-oncogene, AP-1 transcription factor subunit)
- RANBP17 (RAN binding protein 17)
- RPS23 (ribosomal protein S23)
- FERMT2 (FERM domain containing kindlin 2)
- TOMM7 (translocase of outer mitochondrial membrane 7)
- UBE2E2 (ubiquitin conjugating enzyme E2 E2)
- PSD3 (pleckstrin and Sec7 domain containing 3)
- CD55 (CD55 molecule (Cromer blood group))
- RPL37 (ribosomal protein L37)
- SLC38A2 (solute carrier family 38 member 2)

Gene list: Phenytoin (sodium)_SW 900
Phenytoin (sodium) perturbation in SW 900 cell line (Tahoe Therapeutics)
